Silenced gene: TRAK2
Species: Homo sapiens
Database: CM4AI KOLF21J CRISPRi Gene Perturbation Atlas, Harmonizome

Up-regulated genes (240):
TMPRSS11F, SYT15, TDRD10, NHERF1, PATL2, SEC61A1, RGS8, UPP2, FCGR2A, FCER1G, SLC16A8, MZT1, GDA, CDKN1C, LCN8, SPINK9, DRD3, NTRK2, FRS2, MS4A4E, EPPIN, TAF7L, IRAG2, NR4A3, EXTL1,
SLC25A37, RSPH10B, CACNG3, DDX60, CPHXL, MTMR2, CAD, RTN4RL1, LCN15, NDST4, FES, FUT4, WAS, CALCB, CPXM2, TYR, TERF2IP, TRABD, HSPB9, SSMEM1, ITPKA, TRIM28, TSPAN32, APOBEC3A, NIPAL4,
SLC34A3, RP1, POTEI, ABHD16A, LEP, GLS, MAGED4B, ZNF503, SCGB1A1, CTBS, MOS, DEFB134, KLF11, CDH26, SQOR, PCDHAC1, GGH, ZNF470, NLN, ROPN1L, CABP4, UPK3BL2, GATA1, FBXL8, CHTF8,
PLIN4, TEX29, GPR83, ARPC1A, NXPE2, RAD51AP2, TMEM276, NRROS, GLB1L, MSANTD1, PGF, CYP17A1, GNAS, HKDC1, TVP23B, FAM221B, HIC1, FRMPD1, ERO1A, TBX15, PHOSPHO1, SMKR1, ATP5MGL, PLN, ZNF441,
PTPN22, TMIE, TIMM9, GUCY2F, LAT, GNGT2, SELE, MB, SMIM38, TPTE, CH25H, LY96, DAO, FGF19, ESPNL, B3GALT2, OLFM4, CYP2C19, FITM1, C1orf167, CLDN22, MSMP, ITGAX, PERM1, PCDHGB2,
MAPK11, POPDC2, IL18R1, TTLL9, OR52H1, PHF24, UPF3B, GPR12, ITGAL, TEAD3, HCRTR2, ZNF703, OTC, ACTL10, FAM229A, ABCC9, LRRC46, STEAP4, FAM180B, BAZ2A, ASTL, SPAAR, PTGER2, BCO1, SLC25A41,
OLIG3, SRD5A2, GABRR2, PRKAA2, CLCN1, SYNE3, UTS2R, APOL1, CSDC2, PMP2, PDE6A, SLC37A2, CLNK, TBC1D26, LMO2, PAQR6, PLSCR2, EDN2, LRRN4CL, CTRL, GDPD3, SSTR1, PNMA5, PLAAT2, CEACAM5,
IQGAP1, DNMT3L, SVEP1, LMX1A, NXPE1, TP63, LIMCH1, ITGAM, KCNK4, VN1R1, EIF4E1B, TM4SF19, NT5C3A, CFHR4, GTSE1, OR9Q1, SPATA22, TMPRSS11A, AJM1, DLST, B3GNT8, CARMIL3, ASCL5, MIA, RAB41,
CTSL, GREM1, CMPK2, TMEM121, HUS1, OR51B5, MRGPRE, TNFSF9, TRIM7, SLC17A3, TNFSF4, RNF175, YY2, OXCT2, LURAP1L, DUSP29, SCIN, NEUROD2, MXRA5, H2BW2, CCDC81, GMCL2, GPR22, NOX3, VSTM1,
GPR26, PMAIP1, GNG5B, RPSA2, BCAP29, ATG3, OR51I2, ISLR2, C15orf61, CCER2, ARHGAP8, TLDC2, GSTT2B, SP100, SCNN1G
